Organism: Homo sapiens
Source: Enrichr library RNAseq Automatic GEO Signatures Human
Set type: genes differentially expressed between conditions of a GEO RNA-seq study

Up-regulated or higher (250):
ABL2, AC013461.1, AC090094.1, ADAMTS1, ADAMTS12, ADM, ADRB2, AKAP12, AKIRIN1, AKT3, ALDH1L2, ALS2CL, ANGPTL4, ANTXR1, APPBP2, ARHGAP29, ARL1, ARMCX1, ARRDC3, ATP8B1, ATP9A, ATXN1, BACH1, BMPR2, BRWD3,
C2CD3, CALD1, CALU, CAMK2D, CASP3, CCBE1, CCDC80, CCN2, CDKN1B, CEMIP2, CEP170, CFL2, CHRDL1, CHST2, CITED2, CLDN1, CLIC4, COL1A1, COL4A1, COL5A2, CPED1, CREB5, CRK, CXCL8, DAB2,
DCBLD2, DCDC2, DDR2, DDX60L, DGKH, DLG1, DNER, DOCK9, DPY19L3, DPYD, DRAM1, DUSP1, EDN1, EEA1, EIF4EBP2, ELL2, EMP1, EPG5, ESYT2, EXT1, F2R, F3, FAM167A, FAM217B, FBN1,
FIGN, FILIP1L, FLRT2, FMN1, FN1, FNDC3B, FSTL1, FSTL3, GABARAPL1, GAS6, GDA, GFPT1, GOPC, GPR176, GPRC5A, GREM1, H3-3A, HIF1A, HMGA2, HMGCS1, ICAM1, IGF2BP3, IGFBP3, IGFN1, IL1B,
IL7R, INPP4B, INSYN2B, IRS2, ITGA3, ITGA6, ITGB1, ITPR2, KBTBD8, KDM3A, KDM5B, L1CAM, LACTB, LAMC1, LAMC2, LEPROT, LGR4, LHFPL2, LIMA1, LIMCH1, LIMS1, LOX, LPP, LRP1, LTBP2,
MACIR, MAMDC2, MAN1A2, MAN2A1, MAP1B, MAP1LC3B, MCFD2, MCL1, MEGF9, MET, MME, MSRB3, NABP1, NBPF19, NCOA3, NEDD4, NEDD4L, NEGR1, NR2F2, NRAS, NREP, NT5E, OGFRL1, OXTR, PAPSS2,
PDE1C, PDE4DIP, PDIA4, PGM2L1, PJA2, PLAC8, PLAG1, PLCB4, PLOD2, PLPP3, PLS3, PODXL, PPME1, PPP1R3B, PPP2R1B, PRRC2C, PSG1, PSG5, PTEN, PTPN13, PTPN14, PTPRB, PVR, RAB30, RAB3B,
RAPH1, RBPJ, RIOK3, RIT1, RND3, RRAS2, S1PR1, SAT1, SEC24D, SEL1L, SEMA3C, SEMA3E, SEMA7A, SERINC3, SERPINB2, SERPINE1, SGK1, SLC16A6, SLC20A2, SLC26A2, SLC2A3, SLC31A1, SLC36A1, SLC38A2, SLFN5,
SMURF2, SNAI2, SORT1, SPARC, SPCS3, SPON1, SPTLC2, SRGN, SRPRA, STC1, STC2, STX12, SYNE1, TAGLN, TANC2, TENM2, TENM4, TGFB2, TGFBR3, TGM2, THBS1, TIMP2, TNFRSF6B, TNS1, TOMM20,
TP53INP1, TP53INP2, TPM1, TRAM2, TRIB1, TSC22D2, TUBA1A, TXNIP, UAP1, UBE2H, UBE2W, UGCG, VAMP7, VGLL3, VGLL4, WDR1, WDR26, WNT5A, WSB1, WWTR1, XDH, YOD1, YTHDF3, ZHX3, ZNHIT6

Down-regulated or lower (250):
RAC2, MRPL4, C19orf48P, PA2G4, HSPB1, SLC4A2, INF2, MCM3, CTDSP1, SMC4, MYBL2, TMEM11, SMYD5, PGD, PGAP6, PKMYT1, PKN3, CKS1B, DDX54, RAD51, SPAG5, RAD54L, UNG, UBQLN4, IFRD2,
FOXM1, FANCI, CDC25A, CLSPN, PGAM5, CENPU, CSNK1G2, TMEM109, ABR, HMGB1, ISY1, EHMT2, MEPCE, PPM1G, HMCES, CDC42EP1, BIRC5, MAF1, ZC3H7B, SCAMP3, BCKDK, FEN1, NUP62, BHLHE40, CDC6,
ATG9A, PSMD3, AC009950.1, CCNB1, MYO19, TPD52, RNH1, SHCBP1, MRPS2, ADGRE5, CSE1L, NASP, CDK2, NIBAN2, NAE1, RAB1B, TSLIG3A, GALNT7, PIP5K1A, PCNA, UBE2C, UHRF1, TTLL12, TIMELESS, PLK1,
CEP55, ADD2, CHAF1A, ANKRD52, MYBBP1A, IPO4, GIT1, NCAPG, MED20, TUBB, E2F1, ENO2, POLE, KIFC1, CRIP2, CIAPIN1, DHFR, TYMS, MALL, SFN, CUL4A, PTGES2, CARD10, PHF19, SRM,
TMEM97, H2AX, GNA15, MCM4, CDK4, NCAPH, TCF19, SYDE1, H1-0, TROAP, CDC20, ARMC1, GET3, RNASEH2A, TMEM250, AGPAT2, POLDIP2, RANGAP1, CDCA5, MCM10, TRIP13, MRPL12, ASF1B, MCM7, PLK4,
CACYBP, ZWINT, DTL, NOP2, NELFB, PHF5A, YWHAH, CDCA4, GEMIN5, DHCR7, SNRPB, NSMCE4A, FANCA, MCM2, BOP1, MDC1, ABCF2, PDAP1, SLC29A1, CSPG4, NRBP1, ZDHHC12, INTS1, FLOT1, TCF3,
HELLS, FDXR, PIEZO1, TONSL, GPAA1, DNAJC9, ZYX, HMGA1, ADGRG1, HIGD1A, UPF2, UBAC1, CIP2A, GRN, CARM1, CDK6, TK1, TARBP2, NUDC, CDT1, RAPGEF1, INTS5, ESRRA, BCAT2, ALG3,
TUBB4B, YRDC, ADISSP, TAGLN2, LY6E, CC2D1B, TACC3, KIF18B, MYH9, SLC52A2, NAA60, RRM2, HECTD3, CEP78, PLD2, TCOF1, CMSS1, POLD3, RECQL4, MKI67, PPRC1, KCNN4, SPATS2L, DDX11, MMS19,
BOLA3, ARL2, DUS1L, DICER1, CD320, TMEM256-PLSCR3, HDGF, GATAD2A, POLR2L, GTF3C6, SKA2, RPLP0, KATNB1, EZH2, NDC1, MCM5, GUCD1, PLP2, RANBP1, POLD1, CD82, DYNC2I2, SNX12, TJP2, TRIAP1,
CDC45, TRAP1, FASTKD4, HAUS5, LMAN2L, NUP210, LMNB1, HSPA1A, APOBEC3C, SMAD3, SUN2, RRP9, RPAP1, LIG1, ITPR3, SMPD4, MRPL3, HACD2, ABCF1, PYCR3, MSH6, ANKFY1, TBC1D13, KIF1C, AATF

Set: 6Mer Seed Toxicity Micrornas GSE135453 6
Study: GSE135453
